Gene set: H4 K31R Mutation U2Os GSE126451 1
Species: Homo sapiens
Database: Enrichr library RNAseq Automatic GEO Signatures Human
Study: GSE126451
Set type: genes differentially expressed between conditions of a GEO RNA-seq study

Up-regulated or higher (250):
FERMT3 MT-ND4 MRPL13 CD44 NME1 MYL12B SNRPD2 NDUFA9 RAN ADK CAPRIN2 PCID2 MT-ND2 MRPL32 PGM5P2 TMEM14B VBP1 RPL17 RSRP1 PPIA ZNF276 RPS8 SLFNL1 PNO1 COX7B
NFKBIZ SYTL2 OSER1 GTF2A2 AHSA2P RPL39 FLNC BZW1P2 RABGGTB MT-ND1 CCNB1 NSUN5P1 PNISR SAR1B NDUFAB1 SRRM2 PSMA3 ENGASE CNIH1 RAB32 PSMA4 RPS3A AC093838.4 OSTC COXFA4
ESM1 COL27A1 KLF10 NDUFB3 HERC2P2 NAPRT GADD45A PILRB BTG3 PSMA1 SRSF7 EIF4A2 RPS12 AC009299.4 NDUFB9 RPS13 EME2 MT-ND4L RPS27A MT-CO3 RPL22L1 TMEM14C RPL34 SUN3 RPS6
ATP5MC3 DYNLL1 CCNL1 SELENOT TXN SELENOF HIGD1A H4C1 RPA3 MT-ATP8 GPN1 MTATP6P1 GOLT1B CH17-472G23.4 STARD3NL AL135787.1 NDUFA11 PSMA5 ZFAND2A MAT2A GTF2IP13 ATP5F1E OGT WASH5P RPL27
CXCL8 RPL5 RPS20 CDKN3 CKS1B TMED2 ZNF542P C1D RPL12 TIPRL SMIM30 CCN1 GSTO1 UBB PPP1R15A MAD2L1 WDR90 FOS HSPE1 NMD3 IGHVII-30-43 LIF FABP5 HSPA6 ATP5PO
ALG5 PIF1 CRABP2 PRELID3B YJEFN3 SNAPC1 STK17A RP11-206L10.2 RSL24D1 FOSB MYC PFDN4 RPS29 PRDX4 MRPS23 EEF1B2 GOLGA8B SSR3 EIF3E CCL3 RPS15A PSMD13 PTTG1 MAN2C1 SUB1
YIPF6 VMP1 NDUFB6 COPS9 TOMM5 RPS21 CLK1 PRKAB2 LYPLA1 TUFMP1 SRSF5 RPL9P8 ZFAND1 TRAF1 MT-ATP6 JRK PABPC1L CENATAC RPS3 ATP6V1G1 ZNHIT3 ATP5PB CIAO2A UPP1 PRDX3
DPY19L2 MT-CYB CMC2 RBIS CHCHD2 UBE2D3 SELENOK GOLGA8A PSMA6 SKIC8 RPS7 RPS16 TXNIP MT-CO2 HBEGF TPT1 PNRC2 MTND2P28 C1QBP RND3 SEC61G MDH1 EGR1 FUNDC2 ANTXR2
NABP1 MAMDC4 RPL9 RPS17 NDUFB5 MTND1P23 MT-ND3 TROAP PNP RPL26L1 PLAUR CCDC9B CCNL2 HINT1 INHBA HSPA14 MMADHC CKS2 SKP1 TXNDC9 STOML2 MT-CO1 ATP5MK PPIL1 TTLL3
GGH ZNF561 PFDN5 B2M BCL2A1 LENG8 TAF1D ZC3H12A PAGE2 LRP5L ADAMTSL4 CLDND1 MT-ND6 MT-ND5 H2AZ1 RPS10 RPS18 RPS27L TRIM52 MRPL42 SCG5 SIRAL2 PCSK5 DNAJA4 RPLP1

Down-regulated or lower (250):
MYH10, KIAA0232, MVP, PITPNB, SORT1, RAB5B, MARCKSL1, CBX2, NUCKS1, NCK2, PRICKLE1, KIF11, GLI3, DBP, PCDHGC3, LRRN1, COL4A1, MED14, PMEPA1, GNAI2, COPB2, SH3PXD2B, BRCA1, KIFC1, FXYD6,
MEPCE, MAP1A, ACTR2, PRKDC, COL9A2, ZNF687, MMP9, SF3B2, PPP3CA, GTF2IP4, MACROH2A2, CDC6, KIF3C, GASK1B, THRA, STAT1, CLSPN, CKAP5, SPARC, CLTC, KHDRBS1, ZNF516, HNRNPUL1, ZMYM3, ZNF608,
FZD2, LRP1, PYGO2, CD82, WFS1, DHRS2, UBQLN2, SP1, CKAP4, S1PR3, WWTR1, TUBB4B, SMC1A, CILK1, PCYOX1, NCAPH, RRM1, ETV6, SMOC1, DHX9, SYNE2, SHROOM3, SHROOM2, FAM111B, LMCD1,
VAT1, IL17RD, HNRNPA1, PALLD, MTUS1, MSH6, LTBP1, USP22, NEURL1B, FAT1, L1CAM, TJP1, SERPINA1, PRKAR1A, RXRA, SHMT1, SEMA6B, COL5A1, MCM7, COL1A1, SOX9, MCM2, TIMP1, NRP1, LOXL4,
COL4A2, VIM, TEF, PBXIP1, SLC2A12, PAQR4, KLF13, COL11A1, MRFAP1, CTCF, A2M, KPNA2, ROR1, ALDH7A1, IGSF3, DAG1, FAM20C, FEN1, ARHGAP35, MMP2, CTDSP2, ITM2C, SERTAD4, TOP2A, NUAK1,
MCM6, SDC3, LBH, FAM111A, CAVIN2, APLP2, SPECC1L, ACO1, NHSL3, NID1, RPA1, CTNND1, MYO1D, MAGED1, GLG1, MRC2, SDHA, ZWINT, PTPN14, MLEC, MCM3, SNPH, MCM4, CENPF, RAB11FIP4,
IRF2BPL, SHISA2, UBE2H, KDM4A, PUM2, LMNB1, AARS1, TCAF1, PARP1, PXDN, LAMC1, ARF3, USP28, RCC2, ITGB3, BCL9, FZD1, TRIB2, CDC42EP4, USP9X, ZMIZ1, CTNNB1, TIMP2, CTDSP1, ZNF395,
HNRNPM, HOXC13, COL6A1, ENPP1, WDR82, PHF21A, DDX6, PACSIN2, BHLHE41, FN1, SHCBP1, H1-0, MAGEF1, UBTF, TLN2, ANP32A, AMOT, THRAP3, ZNF532, PRKCA, CCDC12, CDKN2C, PGM2L1, IRS1, CNOT12,
TFIP11, GPR161, PHF3, COL3A1, HK1, TNRC6B, GUCD1, GNAS, ANXA6, RHOBTB1, SIN3A, CNP, FAM114A1, TUBB, PACSIN3, SNN, RUNX2, APOL2, DPYSL2, IGFBP5, ZCCHC24, E2F2, COL5A2, XPO7, NR1D1,
PLCH1, TBL1X, PLEKHG1, OSBPL10, CXCL14, HNRNPH2, TOP2B, MCM5, ITGB5, DPYSL3, NINJ1, LZTS2, NOTCH3, ARL4C, EIF4B, COL6A3, SMC3, DCBLD1, GNE, DCLRE1B, INCENP, GATAD2B, PAFAH1B2, PTGFRN, MAN1A1
